# MGS445 Human left ventricle male E161K LMNA mut v ischemic cardiomyopathy GSE17476

Organism: Homo sapiens
Source: Enrichr library SysMyo Muscle Gene Sets
Set type: genes differentially expressed in disease samples or models against controls
Resource: http://sys-myo.rhcloud.com/

Up-regulated or higher (256):
CSRP3, ART3, RPS19, MIR137HG, RPS6, TCEAL9, MMP2, ARF4, FTL, ZFAS1, IARS1, SLIRP, UQCRC2, CCN2, HINT1P1, ISLR, PLIN2, ARRDC3, MXRA5, SNHG8, RPL8, BAMBI, MRPL46, CD9, TBCA,
OLFML3, OSTC, H19, RP11-6N17.4, NDRG1, SPARCL1, TNNI1, EIF3E, CDO1, DOK5, ST13, PIGP, RP11-108M9.4, RAB9A, NPPB, ACKR3, CAV1, JTB, COL6A3, SDHB, PTGES3, ANXA4, CDC123, APOA1, MYL4,
TOMM7, PROS1, SNX3, DPT, MRPL33, IER3, IK, RPL13A, BEX1, CEBPB, HEXB, RPL30, MTPN, CLIC6, HEBP1, DCN, NNMT, IER5, LOXL1, RTN4, DYNLT3, S100A4, OAT, MRPL3, COL3A1,
B2M, AK6, SGCG, PMP22, IMMT, LMBRD1, CCT4, C1orf54, SNHG6, RIN2, CYB5A, SERPINE2, ID3, SERPING1, ITGAE, COL1A2, CD151, DNAJA1, PIP5K1B, LUM, RGCC, MORF4L1, MGP, CLU, HSD17B4,
RPL11, GABARAPL2, FIBIN, C5orf46, HLA-DPA1, LTBP2, PRELP, AC003075.4, SERPINF1, SLC25A5, GLT8D2, PCNA, MFAP5, TMSB10, PDCD10, SLN, ANXA1, SEC11A, CAPZA2, RPS17P5, HAT1, TFB2M, CPQ, CDH19, DBI,
CREG1, SF3B6, APOO, SERINC1, DCTN6, RPS3, SELENOS, GRHPR, PXDC1, NAP1L3, MEOX1, GDI2, ANXA2, NOP10, TUBB2A, CRYZ, FNDC1, IFI27, SLC4A1AP, NDUFS4, LAMB1, CRYM, PDGFRA, BOD1, CCNDBP1,
FBLN2, CD99, EIF2AK3, TMEM176B, PDIA6, SMYD2, RIDA, CEBPD, ITGB1BP2, C15orf61, AKR1C3, SCO1, UGDH, TGFBI, UBE2E1, MLH1, ASAH1, GUCA1C, TYRP1, RPL36, MYH6, ACE2, NAP1L1P3, C1orf122, TIMP2,
HNRNPH3, IVNS1ABP, COL15A1, PRKAR1A, BTF3, NPPA, PCMT1, DPYSL2, PPA1, RPLP2, LAPTM4B, MMADHC, CA3, NFU1, MAGEH1, HLA-C, CCDC80, TOMM20, CFH, RECK, GBE1, TIMP1, ATP5ME, RSL24D1, VCAN,
CCT8, CHST7, SPCS1, C8orf88, AEBP1, SLC27A6, FBN1, RPS11, TMEM126A, RPL38, VIM, LINC00881, RHOA, ETFA, DAD1, SRP54, FBLN5, LAMA2, UCHL1, SUCLA2, DYNLL1, ASPN, UXT, THBS4, ACTR10,
HNRNPM, HINT1, CRNDE, RAB5IF, H2AZ1, CD59, RARS1, ADH5, COPS4, IRS2, HLA-DRA, HSPA8, IGFBP6, CDKN1B, VBP1, RPS4Y1, CLTC, ITGB3BP, SERPINI1, HMGN3, RPL3, ANXA5, SH3BGR, SMPX, VPS29,
ATP5F1B, SGCE, MFSD1, KLHDC2, S100A10, FIS1

Study: GSE17476
